CPC015 A549 24H-geldanamycin-10.0
Homo sapiens, Enrichr library LINCS L1000 Chem Pert

Set type: genes differentially expressed after treatment with a drug or compound
Resource: https://clue.io/

Up-regulated or higher (51):
TP53BP1 EIF3G FBXO24 HIGD2A AKR1C1 CD40 ADRA2A CHERP CDC42 GOLGA2 ITGA2 WIPI1 MAPRE3 RAB11FIP2 INF2 PGRMC1 MBNL1 FOSL2 SEC61A2 MSRA SNTB2 KRT84 CBFA2T2 CRYZ APOBEC3A
H1-10 BCL11A CYP1A2 OTOF ADSL CASP6 P2RY13 HIGD1B ING1 GRTP1 MOG ULK2 AKIRIN2-AS1 HIC2 PRR14 ZNF468 CYP39A1 HNRNPDL ARHGAP26 NRTN B3GNT1 CSTF2 ABHD6 LOC100508797 CDADC1
NOSIP

Down-regulated or lower (61):
- CCDC15 (coiled-coil domain containing 15)
- PLXNA1 (plexin A1)
- CASP3 (caspase 3)
- KXD1 (KxDL motif containing 1)
- CDC14B (cell division cycle 14B)
- GAPDH (glyceraldehyde-3-phosphate dehydrogenase)
- MTCL1 (microtubule crosslinking factor 1)
- GATA3 (GATA binding protein 3)
- CDC25A (cell division cycle 25A)
- DKC1 (dyskerin pseudouridine synthase 1)
- MSH6 (mutS homolog 6)
- ESRRA (estrogen related receptor alpha)
- IL4R (interleukin 4 receptor)
- IL1B (interleukin 1 beta)
- ABCG1 (ATP binding cassette subfamily G member 1)
- CREB1 (cAMP responsive element binding protein 1)
- MAPKAPK5 (MAPK activated protein kinase 5)
- ACTG1 (actin gamma 1)
- SLF2 (SMC5/6 complex localization factor 2)
- DCP1A (decapping mRNA 1A)
- HDGFL3 (HDGF like 3)
- ENPP1 (ectonucleotide pyrophosphatase/phosphodiesterase 1)
- ABCA2 (ATP binding cassette subfamily A member 2)
- AMDHD2 (amidohydrolase domain containing 2)
- STMN1 (stathmin 1)
- HLA-DRA (major histocompatibility complex, class II, DR alpha)
- CCDC40 (coiled-coil domain 40 molecular ruler complex subunit)
- FGF2 (fibroblast growth factor 2)
- TUBB6 (tubulin beta 6 class V)
- IL22RA1 (interleukin 22 receptor subunit alpha 1)
- GJB5 (gap junction protein beta 5)
- ATP2C1 (ATPase secretory pathway Ca2+ transporting 1)
- TMEM109 (transmembrane protein 109)
- CARTPT (CART prepropeptide)
- CPNE6 (copine 6)
- CEP290 (centrosomal protein 290)
- FGF5 (fibroblast growth factor 5)
- ATP2B3 (ATPase plasma membrane Ca2+ transporting 3)
- CACNA1I (calcium voltage-gated channel subunit alpha1 I)
- MAP2K2 (mitogen-activated protein kinase kinase 2)
- HMGCR (3-hydroxy-3-methylglutaryl-CoA reductase)
- CARMIL1 (capping protein regulator and myosin 1 linker 1)
- CACNG4 (calcium voltage-gated channel auxiliary subunit gamma 4)
- ADM (adrenomedullin)
- DCAF6 (DDB1 and CUL4 associated factor 6)
- CHRNA5 (cholinergic receptor nicotinic alpha 5 subunit)
- ACAA1 (acetyl-CoA acyltransferase 1)
- ASGR1 (asialoglycoprotein receptor 1)
- H2BC8 (H2B clustered histone 8)
- GFRA3 (GDNF family receptor alpha 3)
- FAM149B1 (family with sequence similarity 149 member B1)
- NRIP3 (nuclear receptor interacting protein 3)
- DPT (dermatopontin)
- CHRNG (cholinergic receptor nicotinic gamma subunit)
- TMEM230 (transmembrane protein 230)
- ETF1 (eukaryotic translation termination factor 1)
- APMAP (adipocyte plasma membrane associated protein)
- CCDC33 (coiled-coil domain containing 33)
- LINC01565 (long independently transcribed non-coding RNA 1565)
- ADAR (adenosine deaminase RNA specific)
- CREBL2 (cAMP responsive element binding protein like 2)
